Organism: Homo sapiens
Source: Enrichr library Disease Perturbations from GEO
Set type: genes differentially expressed in disease samples or models against controls
Resource: http://www.ncbi.nlm.nih.gov/geo/

Up-regulated or higher (288):
ABCA7, ABHD14A, ACVR1C, ADAMDEC1, ADCK1, AGPAT2, AGTRAP, AIFM2, AKR1B10, ALDH16A1, ALDH8A1, ALYREF, ANGPTL4, ANKRD20A2P, ANO3, ANTKMT, AOC1, APOBEC3A, APRT, AQP5, AQP7, ARFGAP1, ARMC6, ATAD3B, ATP12A,
ATP13A2, B3GAT3, BCKDHA, BFAR, BGLAP, C14orf180, C19orf48P, C1orf159, CA4, CAPN8, CARMIL3, CCDC142, CCL17, CCL18, CCL20, CCL22, CCL26, CCNB1, CCS, CD320, CD52, CD99P1, CDC20, CDC37, CDC42EP1,
CDK10, CDT1, CH25H, CHI3L2, CISH, CKS2, CLCN7, CLDN5, CLEC10A, COL6A6, COMP, COMTD1, CORO1B, CPAMD8, CPXM1, CRELD1, CRISP3, CRLF1, CSPG4, CTSD, CXCL1, CXCL10, CXCL11, CXCL9, CYBA,
CYP1A1, CYP24A1, DEFB4A, DEPDC1B, DGCR6L, DHRS13, DLGAP5, DPY19L2P2, ECHDC3, ECSIT, EGFL6, EGFL7, ELMO3, ENDOG, ENKD1, ERV3-2, FADS3, FARSA, FBXO6, FDPSP2, FLJ45482, FOSL1, FOXM1, FRG1BP, G0S2,
GALNT6, GEN1, GGT5, GLDC, GOLGA7B, GPR15LG, GSDMD, GYG2, GZMB, H19, HES4, HGS, HOTAIR, HRCT1, HSD17B2, ICAM2, IFI27, IFI35, IFI6, IGFLR1, IRF7, IRF9, IRX4, ISG15, ITIH4,
ITPKC, KCNN4, KIF14, KIF18B, KIF20A, KIF4A, KLB, KRT16, KRT32, KRT6C, KRTAP8-1, LCE3D, LCK, LEP, LGALS12, LINC00622, LINC01139, LITATS1, LOC100134445, LOC100134822, LOC100287529, LOC100505608, LOC100506728, LOC100510495, LOC114224,
LOC401052, LOC646014, LOC728613, LTF, MAP3K14, MATCAP2, MCRIP1, MCRIP2, METTL1, MMP12, MMP7, MMP9, MRTO4, MUC7, MVP, MYG1, MYL5, NAA10, NAT14, NCAPG, NCEH1, NDC80, NEK2, NICOL1, NNT-AS1,
NOC4L, NOSIP, NRTN, NUDT18, NUF2, OAS1, OLAH, OPLAH, PAXX, PC, PCK2, PGGHG, PI3, PLIN1, PLIN4, PLVAP, PM20D1, PMEL, POLD1, POLR2E, PPCDC, PPFIA3, PPIB, PPP6R1, PRMT7,
PRR5, PRSS35, PRSS53, PSENEN, PSKH1, PSMB10, PSRC1, PTP4A3, PUSL1, PXDN, R3HDM4, RAET1E, RAMP3, RARRES2, RBM14-RBM4, REEP4, REEP6, REX1BD, RNPEPL1, RPS16P5, RPS6KB2, RRM2, RTP4, S100A3, S100A7,
S100A7A, S100A8, S100A9, S100P, SACK1F, SAPCD2, SARS2, SCAND1, SCD, SCO2, SELE, SELENOO, SERPINB4, SF3A2, SH2B1, SHCBP1, SHMT2, SLC25A1, SLC27A6, SLC52A1, SLC75A1, SLX1A, SLX1B, SNHG20, SNHG3,
SNORA21, SNX10, SPC25, SPINK7, SPP1, SPR, STMN2, STRA13, TCIRG1, THOC3, TIMP4, TMC4, TMEM120A, TMEM160, TMEM267, TMEM91, TMPRSS4, TNFRSF12A, TNFRSF14, TRAPPC14, TRARG1, TRHDE-AS1, TRPM1, TTK, TYMP,
UBD, UBE2C, UHRF1, VPS9D1, WFDC3, WNT5A, ZBED2, ZBTB42, ZBTB48, ZDBF2, ZG16B, ZNF300P1, ZNF513

Down-regulated or lower (312):
CARMN, LOC100507100, RNF146, IVL, PCDHB10, GZMK, IGFBP5, GREM1, TSIX, XRN2, HBB, EZR, DPP4, TCHH, ANKRD12, AGR3, INSYN1, JCHAIN, SERPINB12, SLC16A10, SBSN, KRT10-AS1, ARHGAP18, FBXO45, ZNF658,
HPGDS, MGP, SLC46A2, ANXA9, RNASE7, ADGRF4, LOC100506992, GPAT3, ZNF750, CRCT1, ZNG1A, ACTR2, AGTR1, XG, CORIN, TEDAR, TMEM86A, SPINK5, CPZ, MYH11, GAS7, KRTAP4-7, ELMOD1, BOD1L1, AASDH,
LINC01305, SPRR4, COPG2IT1, IDE, WFDC12, SERPINB2, LCE1B, MCOLN3, ARIH1, KRT23, IGFL2, WIF1, ABHD2, CYAT1, BLMH, SCCPDH, CLINT1, SPAG1, KRTAP1-1, UPK1A, MTPN, ACADL, RERGL, ANKRD36B, LOC100508226,
LDAF1, CDSN, HSP90B1, AKTIP, LYZ, HLA-DRB4, IRAG1, BTC, KRT77, GNPDA2, KRT80, SCGB2A1, PKP1, CTSO, MYO6, CP, OGN, NFAT5, TMEM255A, ANKRD33B, PRUNE2, AHNAK, DDX6, TMEM45B, IL37,
PDGFC, IL17D, GLT8D2, SPINK1, ALOXE3, PPBP, LOC101927164, KLF4, RHBDL2, CASP14, UGCG, NBPF20, EXOC4, HOMER2, IGSF10, PTPN21, SPRR1A, NPIPB15, LOC100507110, PPP3R1, KRTAP4-3, SDR9C7, ABCA13, ZBTB6, ARG1,
CYP2J2, XGY2, HSD11B1, CCDC80, GPR34, ANKRD20A9P, LY6G6C, NECTIN4, DLX5, ZW10, ALDH3B2, BICD2, A2M-AS1, PLN, RASSF5, BMP7, BCL2L2, KRT71, CNTNAP3, SLURP1, GPATCH8, SIRAL2, SCEL, ATP6V1A, ALDH1A1,
LCE2B, CASQ2, ESF1, SERPINA12, BPY2, CDH12, EMB, EMBP1, CHMP4C, TJP1, MFSD6, LOC389831, FBLN5, ELANE, C4orf36, IL38, KCNK2, TOP1, TP53, PRKRA, LYVE1, LORICRIN, FIBIN, NAP1L3, KLK5,
SP8, CST6, SLC6A9, COXFA4L3, PPFIBP1, DHX36, CERS3, TAC1, ZNF134, AQP9, EFNB2, PRSS12, TCEAL3, DUSP5, FCGR3B, KRT27, EREG, HTATSF1P2, CTSV, PTGS1, POF1B, PSG7, MMP27, IL7, PDGFRL,
OMD, C14orf132, GM2A, ACTC1, LRFN5, F2RL1, DDX17, CLDN23, PPIG, MUC15, CNFN, BPIFC, KRTAP1-5, TSPAN5, ZNF567, KLK7, LOC100288092, ABCA9, SERPINB7, SRGAP2C, LGALSL, FOXD1, SUPT16H, MALAT1, DSG1,
IL1RN, AADAC, SPESP1, PSORS1C2, LCE1E, USP16, LOC100507375, CPA3, SPRR1B, SFRP2, SAPCD1, LOC730102, LIMA1, ADAM15, QSER1, FNDC1, HHATL, SLC1A6, PALMD, HBA1, PRR9, BCHE, ARHGEF26, IQGAP1, FOS,
PON3, ALKAL2, SETP4, TEX10, C5orf46, FUS, SGCG, ACER1, AADACL2, PALLD, SLC18A2, C3orf80, PSG4, GRHL1, SPEN, CLDN1, CHP2, MAP7, MFN2, CTSK, SERPINA5, CARD18, MAB21L3, KRT25, LOC100289632,
HECTD1, ORMDL3, PTGFR, XKRX, KRTAP2-2, PRR4, TMEM254, HPGD, PCP4, KPLCE, GTF2I, LGR5, GALNT12, LOC100190986, LOC100130476, FLRT3, HMOX1, MSMB, KRT9, C1S, TSPAN8, PSAPL1, LY6G5B, FLG, SQLE,
P2RX1, ABCA12, PCSK1N, PSAT1, CYP39A1, CYP2C18, TPM4, TNFRSF19, ASPRV1, SPAG9, COCH, PPP1R21

Gene set: Eczema DOID-3310 human GSE32924 sample 509
Study: GSE32924
